# Genes Up-Regulated In dSPNs Of HdhQ170 Vs HdhQ20 PMID32681824

Organism: Homo sapiens
Source: Enrichr library HDSigDB Human 2021
Set type: gene signatures collected for Huntington's disease research
Resource: https://www.hdinhd.org/

Genes (316):
IFT74, TNNT2, FAT1, PLEKHG2, RLIM, TUBA1B, TAOK3, UQCRH, ISCU, GAS5, TCP11L1, BRINP3, BID, TRMT2B, FAF1, FLYWCH2, SAMD14, ARHGAP42, NAGK, NDRG3, HSPA8, DCX, GSTM5, NDRG2, PPIA,
CAST, TRAPPC1, EIF3E, COX6B1, GPRASP2, MAOB, RPS20, HES6, TSPAN6, EBPL, RBM11, MAGED1, RPS8, MDH1, HMGN5, GEMIN7, ENTPD5, NDUFA12, PCDHGC3, ATP5PD, TCTA, TUBA1A, PCSK1N, POLR2B, RPS4X,
PSME2, RBM28, FMC1-LUC7L2, TATDN1, EEF1A1P5, FAHD2B, HSDL2, HINT1, DPYSL3, EIF5, HMGN3, TMEM238, CFAP36, SKAP2, GSTM2, ENKUR, EMX2OS, EEF1A1, SYTL2, SMIM30, GSTM1, ATP6V1B2, TIMP2, FAIM2, ECI2,
RPS9, MYO6, TIMP3, ATG7, NDUFB3, RPLP1, TMEM183A, SMC4, ONECUT1, NDUFB5, POGLUT3, UQCRHL, MIF, FMC1, SOX11, DNAJC15, SNURF, CXXC4, ABCA1, PRPSAP1, METAP2, PCDH19, ZFAS1, CAMK2N2, RPL35A,
LRRC9, TMEM242, PSME1, NDST4, LIMD1, AGL, RPL39, GSTO1, PRAF2, ATP5F1C, FNBP4, ECE2, LGALS8, IFNGR2, TSHR, GAP43, PRR13, SRP14, GGACT, KLHL4, ATOX1, WLS, SMPD4, PCBD2, GNG3,
TPMT, STAT1, PRDX2, CDH18, RPL37, RPL13, MORN2, RDX, IGSF10, NEK7, SDHA, MARCKSL1, EIF1AY, ATP6V1F, GCSH, AKAIN1, THOC7, TCEAL3, SNRPN, GTF3C6, SLC18B1, CCDC122, VDAC3, SAT2, CST3,
S100B, ANKRD45, TSEN15, ATAT1, FAM3C, COX7B, TMEM183BP, WT1, SRSF5, RPL26, MORF4L1, INSYN2B, RUFY3, PCDH20, ZNF250, MSI1, SYP, NDUFV3, CAMK2D, FUOM, SELENOW, PARVA, TMEM196, FABP7, SNAPIN,
GNG5B, CHI3L1, TMEM229A, ARMCX5-GPRASP2, MAOA, NGRN, ZYX, PRKRA, TMEM243, PRNP, NDUFB11, NDUFB8, RPS24, GNG5, RPL4, COMMD3, RAB39A, PARL, BEX3, RPL26L1, EIF4A2, POU6F2, CLASP2, BEND3, VWA5A,
NOP10, MRPL39, TBCA, EID1, SNX12, HDAC1, PGAM1, ANXA5, SRP9, UBL5, MRPL13, ZNF488, PTPA, BEX2, GLRX, PGAM4, RPS3A, STMN2, SCCPDH, ATP5F1B, TCEAL5, GNG4, CDC42, SDHAF4, TSN,
SMIM26, BNIP2, DRAP1, ROMO1, RPL32, AKR1A1, NOL3, TCP11L2, COPA, CITED2, TCEAL9, SFMBT2, DLEU7, CBX4, SF3B6, HSD17B11, ABHD14B, OLIG1, FUS, DEGS1, YWHAQ, SCAPER, FARSB, TXN, CCT5,
MRO, DHRS1, CXCL14, RBM3, SCG5, BEX1, ENAH, FEZ2, TMSB4X, NDUFC2, RALGAPA1, HIGD2A, TBCB, NEDD8, HIGD2B, B2M, POLR2A, CCT2, NBDY, WWTR1, FAHD2A, ATRAID, PRDX1, RPL7, MORF4L2,
TAGLN3, IRGM, LRRN3, DOCK7, DIS3, AHI1, KLHDC2, ARID5B, NDUFC2-KCTD14, KLHL5, SPACA6, LPP, TCERG1, NINJ1, ZWINT, GPRASP1, MGST1, XRCC5, CIRBP, PHYH, LAPTM4B, ANLN, ABCD2, TONSL, IFT22,
ATP5PF, AHSA2P, LAPTM4A, MSRB2, GDI1, PSAT1, COX5A, PYGB, CERS2, DSTN, ANTKMT, SELENOH, DHTKD1, EIF1AX, RPRM, POU4F1

Study: PMID:32681824
